Organism: Homo sapiens
Source: Harmonizome dataset LINCS L1000 CMAP CRISPR Knockout Consensus Signatures
Set type: gene perturbation
Association: gene-gene associations by differential expression of gene A following perturbation of gene B
Measurement: gene expression by L1000 assay

Increased expression (250):
MAP7 SPINK2 GAL KLF6 CXADR TCTA CDH1 FKBP11 CXCL14 TYRP1 KRT20 INSM1 SLC26A3 DNAJC12 PCK1 CHGA DCT TFPI2 HMGCS1 MUC2 RAI14 DMTF1 HOPX ETFB COG2
MS4A1 LGALS4 NVL ABCB1 MALL PTP4A1 CXCL13 ATF3 IL13RA2 ECM1 FABP5 SOWAHC DACH1 ADM CHRNA3 CD52 SLC25A46 CHGB FIS1 SRC HSPA1A ZNF544 SCGB2A2 DUSP5 RPS4Y1
ICA1 ABCG2 RPL36 MFAP2 ZG16 TUBB2A RCAN1 MYO1B AKR1B10 MS4A12 RNF128 QDPR CDKN1A LRRC15 KHDRBS3 TBX3 MIR22HG GULP1 BUD31 HEPH GSTZ1 SPINK4 GNAS CRIP1 CLCA1
OSBPL8 CRABP1 SLC1A1 PAWR BAMBI PON3 PLIN2 JUND DPP4 BMP2 EDN1 MMP3 NDN PMEL AP1S1 OCRL IFI27 NDRG4 DSG1 PPP1R15A MEN1 TTC39A ZNF586 CAPN9 ACP5
GJA1 LORICRIN SPRR1B FABP1 SHC1 POLR1D CASP2 IRF6 GPA33 LSP1 KLK5 CEACAM1 KCNS3 TM4SF1 NDUFB1 SPIB CPA3 ACAA2 EIF5A CA14 COBLL1 GNG12 RBM34 NOX1 NEDD9
CLCA4 STX3 HAL TG MMP1 CALML3 TENT5A EDNRB DNASE1L3 ARSL TOX3 GSTT1 CDH17 NR0B1 SLC25A14 TSPAN13 AMACR MSMO1 PHLDA2 SCD5 TUFT1 PDGFA GAPDH UGT2B17 LBH
HSD17B2 CST6 LMO3 FAM117A MBOAT7 IKBKE MXRA8 CYP3A5 RABAC1 GUSBP3 PERP ELL2 CCNB1IP1 PEG10 COX7A2 FAM162A GUCY1A1 DSC1 EZR GPC4 SH3TC1 SGCG PLA2G4C PPBP ASMTL
GDPD5 GNG11 EPB41L4B EIF2S3 RAB25 AREG MREG CYP27B1 FCGBP TRMT2B LYRM4 DUSP2 CRCT1 MVP KCNE4 DDIT3 ZNF83 NRG1 SCNN1B ISG20 GCG H1-2 SI GREM1 CITED1
CYTL1 FGFR1 NR1H2 USH1C RPS14P3 MEP1A ZNHIT1 CTSZ PRR5 CASD1 LDLR SELE F2RL1 SERPINB1 HSPA6 SPRY4 GNG4 MAFF FZD7 PLIN3 SNHG14 SEMA5A SPOCK1 ZBED1 PRUNE2
LRRN3 CREM CHIC2 SAP18 FXR1 FAM30A RND3 HSPB1 SH3BGRL3 CALD1 SLC27A2 JUNB UQCR11 PRSS3 PDCD4 ALDH7A1 RAB13 CD79A SCEL RRAGC GUCA2A FST HES1 KLF10 ETS1

Decreased expression (248):
C3 CP MMP7 WFDC2 ALOX5 YTHDF1 MSLN NIBAN1 C7 LCN2 TCN1 WT1 CDKN2C CFI RARRES1 CFB DPYD S100A9 CD14 F13A1 MUC16 CFH ENC1 IGFBP5 ANPEP
KYNU G0S2 AKR1C3 CAV2 NACC2 MEIS2 PLBD1 CRISP3 COL15A1 LTF MECOM RTN3 SERPINE2 TPBG PLCB1 CRTC3 EFEMP1 KIF14 HS2ST1 NUSAP1 HLA-DQA1 SLPI ITGAM TYMS FCGR2A
TIMP1 IGF1 FCER1G S100P TGM2 NR2F2 ANP32A DMXL2 CASP10 ALDH1A3 GAS1 PAFAH1B1 RDX CADPS2 TNFAIP2 GLUL RNF167 ZW10 LAPTM4B FGG ZFPM2 DHRS3 MS4A6A PIK3R1 LMO2
SERPINA1 C1R TMPRSS4 CX3CR1 MYRF CD163 DHRS2 EMP3 MS4A4A CYBB NR2F1 ALDH1A2 CD93 ST6GAL1 SVIL AFG2B SOD2 MNAT1 SEMA3C NOTCH2 GDE1 FCGR2B PTGIS PEG3 SYNM
IRS1 CCL4 ZNF423 HACD3 FZD6 SPARCL1 MACF1 GOLM1 MET NPM3 MGP NIT1 HP CD9 SUB1 DLD XK CCP110 TNFRSF1B ELP1 RNF130 FAM171A1 KCTD12 UAP1 PDGFC
IFITM2 TFPI LYZ MYO5C SERPINA5 RASGRP1 FOLR1 PDE8A SMCHD1 CPOX WDR47 ERBB4 KANK2 LGALS3BP B4GALT5 SLC1A3 ASAP2 CASP4 AKR1C2 ROCK2 TLR2 PFKFB3 HERC2 PTDSS1 CAV1
DPAGT1 GNE C1QA ITM2A UCP2 VSIG4 MYH11 LRIG1 CTSH PLSCR1 M6PR COL6A3 DCPH1 RAD51C CYP1B1 SLC35E2B MFHAS1 S100A12 RRM2 EVI2A CSRP3 ICMT C1QB PCNA C2
CLDN10 DUSP6 CXCL10 PLAGL2 HOXB2 TMED5 GABRE AKR1C1 HLA-DPA1 SUCLA2 CPNE1 TNS1 IL1R1 OIP5 CSGALNACT1 ZDHHC7 LTBP1 SLC39A6 STAU1 S100A8 MTUS1 NELL1 RAD54B ZNF512B IFI44
BTBD3 TRAM1 CDKN2A PDE4A PKM NCAPD2 IDH2 SLIT2 CAPN1 OSR2 ITGB2 IFRD2 SDHA MDFIC DAPK1 FBXO21 KAT2B IKZF1 S100A4 TRIP13 ANO1 TBC1D9B HDAC4 PBK TYK2
AKAP8 SGMS1 DVL3 RCN2 WNT5A GBP1 GIMAP6 CREB3L2 KRT19 RAD51AP1 PSMD5 CPD ENO2 ADCY3 CLSTN1 KLHL2 ZWINT RUNX1 CDC42EP3 VWF OGN PODXL TMT1A

Set: RIPK4
receptor-interacting serine-threonine kinase 4. The protein encoded by this gene is a serine/threonine protein kinase that interacts with protein kinase C-delta. The encoded protein can also activate NFkappaB and is required for keratinocyte differentiation. This kinase undergoes autophosphorylation. [provided by RefSeq, Jul 2008] (NCBI Entrez Gene Database, 54101)
Link: https://ncbi.nlm.nih.gov/gene/54101
